Organism: Mus musculus
Source: Enrichr library RNAseq Automatic GEO Signatures Mouse
Set type: genes differentially expressed between conditions of a GEO RNA-seq study

Up-regulated or higher (250):
2700099C18Rik, 2810025M15Rik, Abhd14a, Acvrl1, Adam23, Adam33, Adgra2, Akap12, Akr1c18, Alas1, Aldh1a2, Aldh1l2, Amd2, Anxa2r1, Ap1s3, Apln, Aqp1, Arf2, Astn2, Atoh8, Atp2b4, AW551984, Bcat1, Bok, C1qtnf3,
Cacng4, Cap2, Cav1, Cavin1, Ccne1, Cd109, Cd200r3, Cd248, Cdh16, Cdk15, Cdk2ap1rt, Cdo1, Cenpp, Chpf, Chst1, Clec12a, Clec14a, Clec2l, Col25a1, Col6a3, Copz2, Cpe, Cpxm2, Crabp1, Crct1,
Cspg4, Cst6, Des, Dlx6, Dmp1, Dmtf1l, Dpep1, Dpysl3, Dusp2, Dux, Duxf3, Dysf, Ebf1, Eng, Enpp3, Enpp6, Epdr1, Epha5, Ephb1, Erfe, Esm1, Exoc3l2, Fbln1, Fbln2, Fbln5,
Fhl3, Fkbp10, Flt1, Flt4, Fmc1, Foxs1, Fscn1, FUT10, Gal3st2, Galnt17, Gata2, Gbp4, Gfpt2, Gfra2, Glrp1, GM10038, Gm10163, Gm10563, Gm12663, Gm15501, Gm15772, Gm16425, Gm21596, Gm4034, Gm4294,
Gm43302, Gm4742, Gm5288, Gm5518, Gm6058, Gm6222, Gm6352, Gm6728, Gm7416, Gm7609, Gpat3, Gpc4, Gpc6, Gpr37, Gpx3, Grk1, H2bc4, Hc, Hebp2, Hgsnat, Hmgn3, Hs3st3a1, Hspa12b, Hspb6, Hspg2,
Id1, Ifi27l2b, Igfbp6, Il1rl1, Kank3, Klk14, Klra4, L3hypdh, Lrp13, Lypd1, Fez1, Masp1, Matn2, Mcpt8, Mest, Mfge8, Mmrn1, Morc1, mt-Atp8, mt-Co2, mt-Nd1, mt-Nd2, mt-Nd3, Nav1, Ndufa5,
Nell2, Nid1, Nme2, Nmnat2, Nnmt, Nphs1, Nppb, Npr1, Nptx1, Nrcam, Nsg1, Ntn1, Oaf, Olfml2b, Id3, Osr1, Parp3, Parvb, Pcolce, Pde6a, Pdk4, Pea15a, Pgk1-rs7, Plcxd1, Plk3,
Plpp1, Plvap, Plxna2, Plxna4, Pou6f2, Ppm1f, Prim2, Prkag3, Prl2c2, Prtg, Psat1, Psg22, Ptgis, Qpct, Raet1d, Rapgef3, Rasgrp3, Rbpms2, Rep15, Rgs18, Cck, Rln1, Rnf144a, RP23-154H18.2, RP24-235D23.5,
Rpl29, Rpl9-ps4, Rps12-ps3, Rps7, S100a6, Sass6, Scgb1a1, Scn2b, Selp, Sema3a, Serpina3e-ps, Serpina3f, Serpina3g, Serpina3h, Serpina3i, Serpina3m, Sftpb, Slc14a1, Slc28a2, Slc9a9, Smad6, Snapc1, Snca, Sorbs3, Sox18,
Speg, Srxn1, St3gal1, Stox2, Synpr, Tal1, Tbata, Tceal5, Tg, Thy1, Tm4sf1, Tmem267, Tram1l1, Trim47, Trim9, Tspan11, Ttk, Tubb2a, Tubb3, Ube2u, Uchl1, Ugt1a6a, Unc5a, Vim, Zeb1

Down-regulated or lower (250):
2610005L07Rik, 6820431F20Rik, Abcd2, Adgrg1, AI593442, AI661453, Ano1, Ap1m2, Areg, Arhgef16, Atp10b, Atp5l-ps1, Atp6-ps, Atp8a1, Avl9, Bex4, Blnk, Bpgm, Bspry, Ca4, Cacna1d, Cacna1h, Camsap3, Caprin2, Card11,
Cblc, Ccdc120, Ccdc88c, Cd24a, Cdcp1, Cdh1, Celsr1, Cep350, Cgn, Chmp4c, Clu, Col4a3, Col4a4, Col6a6, Crb3, Ctse, Cxadr, Cxcl1, Cyp26a1, Dgkk, Dscaml1, Dsg2, Dsp, Dtna, Dusp9,
Dyrk3, Ear6, Efhd1, Eif2ak3, Elovl7, Entpd3, Epb41l5, Epcam, Eps8l2, Erdr1x, Esrp1, Etfbkmt, Etv1, Evpl, Fam107b, Fermt1, Fgd6, Flvcr2, Foxa1, Gad1, Galnt3, Gcnt3, Gipc2, Gm10232, Gm10335,
Gm10557, Gm10709, Gm14416, Gm15267, Gm18284, Gm19187, GM20390, Gm21092, Gm21748, GM21860, Gm28437, Gm38317, Gm42878, Gm44790, Gm6863, Gm7162, Gm7889, Gm9027, Gprc5a, Grhl2, Grip1, Hand1, Haus8, Hmgcll1, Hook1,
Hoxd3, Hsd11b2, Igsf9, Il18r1, Il1a, Il23a, Ildr1, Inava, Ipo8, Irf6, Irx3, Irx5, Itga3, Itpr3, Kcnk1, Kcnn3, Klhl24, Krt18, Krt19, Krt7, Krt8, Lad1, Lama3, Lamb3, Lamc2,
Lrrn1, Lsr, Lyst, Mab21l4, Macc1, Mal, Mal2, Map3k2, Map3k9, Map7, Marco, Marveld2, Megf10, Mfap3, Mga, Mgat4a, Mia2, Mmp24, Morc4, Mpzl2, Mpzl3, Msln, Muc1, Myh14, Myh15,
Myo3b, Myo5b, Myrip, Nbeal1, Ndnf, Nectin4, Net1, Nhsl3, Nlrp1a, Nnt, Nrk, Ocln, Osbpl3, P2rx2, Padi2, Pag1, Paqr5, Pard6b, Parm1, Patj, Perp, Pla2g4b, Plekha2, Plekhg3, Plet1,
Plscr1, Ppbp, Ppp1r10, Pramel13, Prickle1, Prss35, Prss8, Ptpn13, Ptprk, Rab11fip1, Rab11fip4, Rab25, Rdh10, Rem2, Resf1, Retreg1, Rgcc, Rgs4, Rhpn2, Ripk4, Rnf43, Sack1b, Sack1h, Sall1, Scg2,
Sdc1, Sel1l3, Serpinb10, Serpinb2, Serpinb7, Sfn, Shtn1, Sinhcaf, Slc16a12, Slc28a3, Slc36a2, Slc4a11, Slc5a5, Slc67a1, Slc9a4, Smarce1-ps1, Sorl1, Sowahb, Sox11, Spag6, Spint1, Srrm4, St14, Stac, Susd4,
Sycp1, Syt14, Thsd4, Tmprss2, Tnf, Tns4, Tspan8, Ugt1a10, Ugt1a6b, Ugt1a8, Unc13c, Usp43, Vdr, Vill, Vsig2, Wnt7a, Wnt7b, Wwc1, Xirp2, Zfp386, Zfp7, Zfp750, Zfp773, Zfp781b, Zfp966

Set: Kras Rank Rankfl Pneumocytes GSE81670 1
Study: GSE81670
